Organism: Homo sapiens
Source: Harmonizome dataset CMAP Signatures of Differentially Expressed Genes for Small Molecules
Set type: small molecule perturbation
Association: gene-small molecule associations by differential expression of gene following small molecule perturbation
Measurement: gene expression by microarray

Increased expression (95):
- ABHD8 (abhydrolase domain containing 8)
- ABTB2 (ankyrin repeat and BTB domain containing 2)
- AKR1C4 (aldo-keto reductase family 1 member C4)
- ANG (angiogenin)
- AP4S1 (adaptor related protein complex 4 subunit sigma 1)
- ARAP1 (ArfGAP with RhoGAP domain, ankyrin repeat and PH domain 1)
- ATF7IP (activating transcription factor 7 interacting protein)
- BCAS3 (BCAS3 microtubule associated cell migration factor)
- CCDC181 (coiled-coil domain containing 181)
- CCDC85B (coiled-coil domain containing 85B)
- CEP170B (centrosomal protein 170B)
- CLIC2 (CLIC family member 2)
- CLU (clusterin)
- COL10A1 (collagen type X alpha 1 chain)
- COL6A1 (collagen type VI alpha 1 chain)
- COLQ (collagen like tail subunit of asymmetric acetylcholinesterase)
- CRABP2 (cellular retinoic acid binding protein 2)
- CSPG4 (chondroitin sulfate proteoglycan 4)
- CTNS (cystinosin, lysosomal cystine transporter)
- DAPK2 (death associated protein kinase 2)
- DIRAS3 (DIRAS family GTPase 3)
- DNMT3L (DNA methyltransferase 3 like)
- DNPEP (aspartyl aminopeptidase)
- DOCK9 (dedicator of cytokinesis 9)
- DUOX1 (dual oxidase 1)
- ECE1 (endothelin converting enzyme 1)
- EML2 (EMAP like 2)
- ENPEP (glutamyl aminopeptidase)
- EXT1 (exostosin glycosyltransferase 1)
- FBXL18 (F-box and leucine rich repeat protein 18)
- GK3 (glycerol kinase 3)
- GNPTAB (N-acetylglucosamine-1-phosphate transferase subunits alpha and beta)
- GPC1 (glypican 1)
- GPM6B (glycoprotein M6B)
- GPR20 (G protein-coupled receptor 20)
- GPR22 (G protein-coupled receptor 22)
- H2AJ (H2A.J histone)
- HTR1D (5-hydroxytryptamine receptor 1D)
- IL1R1 (interleukin 1 receptor type 1)
- IL1R2 (interleukin 1 receptor type 2)
- IL6ST (interleukin 6 cytokine family signal transducer)
- INTS15 (integrator complex subunit 15)
- KCNK12 (potassium two pore domain channel subfamily K member 12)
- KLC2 (kinesin light chain 2)
- KYNU (kynureninase)
- LDB3 (LIM domain binding 3)
- MECOM (MDS1 and EVI1 complex locus)
- MIER2 (MIER family member 2)
- MSTN (myostatin)
- MTCP1 (mature T cell proliferation 1)
- MTMR7 (myotubularin related protein 7)
- MXD4 (MAX dimerization protein 4)
- MXRA5 (matrix remodeling associated 5)
- MYL10 (myosin light chain 10)
- NPAS1 (neuronal PAS domain protein 1)
- NR2E3 (nuclear receptor subfamily 2 group E member 3)
- OPRM1 (opioid receptor mu 1)
- PALS1 (protein associated with LIN7 1, MAGUK p55 family member)
- PAPPA2 (pappalysin 2)
- PART1 (prostate androgen-regulated transcript 1)
- PAX8 (paired box 8)
- PDE1C (phosphodiesterase 1C)
- PDLIM3 (PDZ and LIM domain 3)
- PDLIM4 (PDZ and LIM domain 4)
- PIGR (polymeric immunoglobulin receptor)
- PKIG (cAMP-dependent protein kinase inhibitor gamma)
- PKP1 (plakophilin 1)
- PLN (phospholamban)
- PMCHL1 (pro-melanin concentrating hormone like 1 (pseudogene))
- POFUT2 (protein O-fucosyltransferase 2)
- PORCN (porcupine O-acyltransferase)
- POU6F1 (POU class 6 homeobox 1)
- PPP1R37 (protein phosphatase 1 regulatory subunit 37)
- PTGIS (prostaglandin I2 synthase)
- PTHLH (parathyroid hormone like hormone)
- RARA (retinoic acid receptor alpha)
- RIPOR2 (RHO family interacting cell polarization regulator 2)
- RTEL1 (regulator of telomere elongation helicase 1)
- RWDD3 (RWD domain containing 3)
- SLC16A3 (solute carrier family 16 member 3)
- SLC26A1 (solute carrier family 26 member 1)
- SLC35D2 (solute carrier family 35 member D2)
- SLC48A1 (solute carrier family 48 member 1)
- SLC66A1 (solute carrier family 66 member 1)
- SLC7A10 (solute carrier family 7 member 10)
- SNX13 (sorting nexin 13)
- SPTBN5 (spectrin beta, non-erythrocytic 5)
- SUPT20H (SPT20 homolog, SAGA complex component)
- TMCC1 (transmembrane and coiled-coil domain family 1)
- TMPRSS6 (transmembrane serine protease 6)
- TNFAIP1 (TNF alpha induced protein 1)
- TNFSF18 (TNF superfamily member 18)
- TRANK1 (tetratricopeptide repeat and ankyrin repeat containing 1)
- ZER1 (zyg-11 related cell cycle regulator)
- ZNF528 (zinc finger protein 528)

Decreased expression (97):
- CD34 (CD34 molecule)
- ZNF484 (zinc finger protein 484)
- ACBD4 (acyl-CoA binding domain containing 4)
- DGCR11 (DiGeorge syndrome critical region gene 11)
- COPG2IT1 (COPG2 imprinted transcript 1)
- EMILIN1 (elastin microfibril interfacer 1)
- MYBPH (myosin binding protein H)
- SLC12A8 (solute carrier family 12 member 8)
- FRS3 (fibroblast growth factor receptor substrate 3)
- SAA3P (serum amyloid A3, pseudogene)
- IGFBP2 (insulin like growth factor binding protein 2)
- DGKG (diacylglycerol kinase gamma)
- EMILIN2 (elastin microfibril interfacer 2)
- GTF3C5 (general transcription factor IIIC subunit 5)
- RAMP1 (receptor activity modifying protein 1)
- F2RL2 (coagulation factor II thrombin receptor like 2)
- CFP (complement factor properdin)
- SFTPA2 (surfactant protein A2)
- SPHK1 (sphingosine kinase 1)
- SCG5 (secretogranin V)
- TAGLN3 (transgelin 3)
- NOL10 (nucleolar protein 10)
- FOXO4 (forkhead box O4)
- VASH1 (vasohibin 1)
- SPTLC3 (serine palmitoyltransferase long chain base subunit 3)
- SEMA3A (semaphorin 3A)
- RNF122 (ring finger protein 122)
- RIN2 (Ras and Rab interactor 2)
- KRT8P12 (keratin 8 pseudogene 12)
- H1-5 (H1.5 linker histone, cluster member)
- ABL2 (ABL proto-oncogene 2, non-receptor tyrosine kinase)
- FER (FER tyrosine kinase)
- PTPRK (protein tyrosine phosphatase receptor type K)
- INO80D (INO80 complex subunit D)
- GUCA2A (guanylate cyclase activator 2A)
- POM121L2 (POM121 transmembrane nucleoporin like 2)
- H2BC4 (H2B clustered histone 4)
- MNX1 (motor neuron and pancreas homeobox 1)
- CACNB4 (calcium voltage-gated channel auxiliary subunit beta 4)
- GNG7 (G protein subunit gamma 7)
- PGLYRP4 (peptidoglycan recognition protein 4)
- ZNF219 (zinc finger protein 219)
- C1QTNF1 (C1q and TNF related 1)
- STRN (striatin)
- OMG (oligodendrocyte myelin glycoprotein)
- FRMD1 (FERM domain containing 1)
- GATA4 (GATA binding protein 4)
- TCIM (transcriptional and immune response regulator)
- UAP1L1 (UDP-N-acetylglucosamine pyrophosphorylase 1 like 1)
- SNAPC2 (small nuclear RNA activating complex polypeptide 2)
- IFT54 (intraflagellar transport 54)
- TMEM212 (transmembrane protein 212)
- RAB11B (RAB11B, member RAS oncogene family)
- CFAP45 (cilia and flagella associated protein 45)
- CYP17A1 (cytochrome P450 family 17 subfamily A member 1)
- HTR6 (5-hydroxytryptamine receptor 6)
- TNFRSF17 (TNF receptor superfamily member 17)
- VPS9D1 (VPS9 domain containing 1)
- ZNF10 (zinc finger protein 10)
- LY6G6C (lymphocyte antigen 6 family member G6C)
- AUTS2 (activator of transcription and developmental regulator AUTS2)
- NFKBIL1 (NFKB inhibitor like 1)
- RNF126P1 (ring finger protein 126 pseudogene 1)
- ZNF385D (zinc finger protein 385D)
- KRT9 (keratin 9)
- NXF2 (nuclear RNA export factor 2)
- SIX3 (SIX homeobox 3)
- CCNK (cyclin K)
- FGF22 (fibroblast growth factor 22)
- CISH (cytokine inducible SH2 containing protein)
- PSG4 (pregnancy specific beta-1-glycoprotein 4)
- CENPO (centromere protein O)
- SMARCD3 (SWI/SNF related BAF chromatin remodeling complex subunit D3)
- NXPH4 (neurexophilin 4)
- RAB11FIP5 (RAB11 family interacting protein 5)
- LIG4 (DNA ligase 4)
- TFF2 (trefoil factor 2)
- INCENP (inner centromere protein)
- DNAAF11 (dynein axonemal assembly factor 11)
- RAP1GAP2 (RAP1 GTPase activating protein 2)
- FAM131A (family with sequence similarity 131 member A)
- AMDHD2 (amidohydrolase domain containing 2)
- IGLL3P (immunoglobulin lambda like polypeptide 3, pseudogene)
- TAAR3P (trace amine associated receptor 3, pseudogene)
- WDR62 (WD repeat domain 62)
- NEFM (neurofilament medium chain)
- NDE1 (nudE neurodevelopment protein 1)
- MYO3A (myosin IIIA)
- SIT1 (signaling threshold regulating transmembrane adaptor 1)
- FAAH (fatty acid amide hydrolase)
- MYLK (myosin light chain kinase)
- NNAT (neuronatin)
- RPL34 (ribosomal protein L34)
- CKM (creatine kinase, M-type)
- GMPR (guanosine monophosphate reductase)
- TPTE (transmembrane phosphatase with tensin homology)
- LIMS2 (LIM zinc finger domain containing 2)

Set: primidone-3065
